Organism: Mus musculus
Source: Enrichr library HDSigDB Mouse 2021
Set type: gene signatures collected for Huntington's disease research
Resource: https://www.hdinhd.org/

Genes (440):
Aak1, Abcc8, Abhd12, Abhd14b, Acad8, Acadvl, Ace, Acox3, Actb, Actn1, Actn2, Acvr1c, Acvrl1, Acy1, Acy3, Adam10, Adcy5, Adcy9, Adnp, Adora2a, Agbl4, Agfg2, Akt1, Akt3, Aldh1a2,
Aldh1b1, Amacr, Ankdd1a, Ankrd63, Anks1b, Ano3, Apoe, Arhgap20, Arhgap25, Arhgap31, Arhgef4, Armcx2, Arpp19, Arpp21, Arsb, Asap1, Asl, Aspa, Asph, Ass1, Atl3, Atp11a, Atp11c, Atp1a1, Atp2a1,
Atp2a2, Atp2b2, Baiap2, Bbs2, Bcas1, Bckdk, Bcr, Bsg, Cacna1c, Cacna2d3, Cacnb2, Calcoco1, Camk2n1, Camk4, Camkk1, Camkk2, Camkv, Cap1, Capg, Cbr3, Cbx5, Cdk17, Cep170, Cers1, Cgref1,
Chd3, Chdh, Chrm4, Cit, Clic4, Clint1, Clu, Cnpy4, Cntn6, Coch, Cog1, Coq5, Coro2b, Cpne5, Cracdl, Crip1, Crocc, Cryab, Csmd1, Ctc1, Ctnna2, Cuedc2, Cyfip2, Cyld, Cyp7b1,
Dab2ip, Dagla, Ddx21, Dennd4c, Dgkb, Dgki, Dglucy, Dhodh, Dhrs1, Dhx29, Dhx57, Dis3, Dixdc1, Dlg2, Dlg4, Dlgap2, Dlgap3, Dnaja2, Dnaja4, Dnajb1, Dnajc7, Dnm2, Doc2a, Drd1, Dus2,
Dus3l, Dut, Eif2a, Elapor2, Elavl3, Elfn2, Endog, Enpp6, Ephb3, Ephx1, Erc2, Etnppl, Exd2, F3, Fahd2a, Farp1, Fbxl16, Fggy, Fhl1, Flnb, Flnc, Foxo1, Foxp1, Fubp1, Fubp3,
Fus, Gaa, Gabra4, Gadd45gip1, Gfap, Gfra2, Ggact, Glg1, Glrx2, Glul, Gmpr, Gnai2, Gnb5, Gng11, Golga2, Gpalpp1, Gpcpd1, Gpm6b, Gpr158, Gprasp1, Gprasp2, Gpsm2, Gria3, Grid1, Grm2,
Grm3, Grm5, Gsto1, Hacl2, Hadha, Hadhb, Hecw2, Hmbs, Hmgcs2, Hnrnph2, Homer1, Homer3, Hpca, Hpcal1, Hsd17b4, Htra1, Htt, Igf2r, Il33, Impdh1, Inf2, Inpp4a, Inpp5j, Iqgap2, Itch,
Itih3, Itpka, Itpr1, Jcad, Kalrn, Kcnip2, Kcnj4, Kctd16, Khdc4, Kyat3, Lcp1, Lingo1, Lmnb2, Lmo7, Lpcat4, Lrp1, Lrrc10b, Lss, Luc7l, Lzts3, Macrod1, Mast3, Mccc2, Mdm4, Me2,
Metap2, Mink1, Mlf2, Mlip, Mlycd, Mpp7, Mri1, Mrpl15, Mrpl38, Mtus2, Mycbp2, Myl4, Naalad2, Nacad, Nagk, Nat14, Ncald, Nde1, Ndufaf5, Necab2, Nek7, Neto2, Ngef, Ngfr, Nit2,
Nlrx1, Nmnat3, Npl, Npm3, Nptx1, Nptxr, Nrn1, Ntrk3, Nts, Ociad1, Olfm2, Opalin, Osbpl8, Padi2, Pars2, Pcbp2, Pcdhb18, Pck2, Pcp4, Pcsk1, Pcyt1b, Pde10a, Pde1b, Pde2a, Pde4a,
Pde7b, Pde8b, Pdpk1, Penk, Pfas, Pgam2, Phactr1, Phf14, Phyhip, Pitpnb, Pitpnm2, Pitpnm3, Pitrm1, Plcb1, Plin3, Pltp, Pmm2, Pnisr, Pofut1, Por, Ppp1ca, Ppp1r16b, Ppp1r1a, Ppp1r1b, Ppp1r9a,
Ppp3ca, Ppp4c, Ppp4r4, Prepl, Prkar2a, Prkca, Prkcb, Prkce, Prkra, Prr36, Prrc2c, Prrt3, Psma7, Psmb6, Psme1, Psme2, Ptk2b, Ptpn5, Ptprs, Qdpr, Qrich1, Rab1a, Rab21, Rab3d, Rabep2,
Rap1gap, Rasd2, Rasgrp2, Rbfox1, Rbm25, Rbm3, Rcn1, Rem2, Rgs14, Rgs20, Rgs7bp, Rgs9, Rims1, Rin1, Ring1, Rnf216, Rph3a, Rps6ka4, Rragd, Rtn4ip1, Rtn4r, Ryr3, Samd14, Scn2b, Scn4b,
Scrn2, Scrn3, Sec14l1, Sec14l3, Sec22a, Sec23ip, Sema7a, Serinc5, Sgta, Sgtb, Sh2d5, Sh3bgrl, Sh3rf2, Shank3, Shb, Shmt2, Slc12a6, Slc19a1, Slc24a2, Slc25a24, Slc30a3, Slc4a3, Slc8a3, Slmap, Smap2,
Smchd1, Smurf1, Snap91, Snd1, Sntb1, Snx1, Snx25, Sod2, Sorbs1, Sorbs2, Sorcs2, Sorcs3, Spag5, Sparcl1, Spata13, Spata2l, Speg, Spon1, Sptbn2, Srr, Stac2, Stoml2, Strn, Stx12, Syngap1,
Synpo, Synpo2, Tanc2, Tatdn1, Tbc1d10a, Tbc1d4, Them6, Thsd7a, Tiam2, Tln1, Tlnrd1, Tma16, Tmem130, Tmem132b, Tmem278, Tmem43, Tmod1, Tnfaip8l1, Tor1aip2, Tpp1, Trerf1, Trim28, Trim46, Trip12, Trmt10c,
Trmu, Tspan15, Ttpal, Tubgcp4, Twf2, Ubxn2b, Unc13a, Vim, Vip, Wdr73, Wipf3, Xpa, Yod1, Zcchc8, Zfp957

Gene set: Differentially Expressed Proteins In Striatum Of 10 Mon HD Q175 Mice Vs Q20 PXD006302
